Organism: Homo sapiens
Source: Enrichr library Proteomics Drug Atlas 2023
Set type: proteins whose abundance changes after treatment with a compound
Resource: https://www.nature.com/articles/s41587-022-01539-0

Up-regulated or higher (148):
- CACNA1E (calcium voltage-gated channel subunit alpha1 E)
- SQLE (squalene epoxidase)
- MFGE8 (milk fat globule EGF and factor V/VIII domain containing)
- LYPLA2 (lysophospholipase 2)
- LTBP3 (latent transforming growth factor beta binding protein 3)
- TP53 (tumor protein p53)
- ACTBL2 (actin beta like 2)
- MIEN1 (migration and invasion enhancer 1)
- XTBD1 (XRN2 binding domain containing 1)
- TRIAP1 (TP53 regulated inhibitor of apoptosis 1)
- TRAF3IP2 (TRAF3 interacting protein 2)
- PEX19 (peroxisomal biogenesis factor 19)
- TIMM10 (translocase of inner mitochondrial membrane 10)
- SLC20A2 (solute carrier family 20 member 2)
- NUCB2 (nucleobindin 2)
- APOBEC3G (apolipoprotein B mRNA editing enzyme catalytic subunit 3G)
- ATP6V1F (ATPase H+ transporting V1 subunit F)
- JPT1 (Jupiter microtubule associated homolog 1)
- ZNF692 (zinc finger protein 692)
- FMNL1 (formin like 1)
- SEC11C (SEC11 homolog C, signal peptidase complex subunit)
- LOXL2 (lysyl oxidase like 2)
- AGRN (agrin)
- PER1 (period circadian regulator 1)
- KSR2 (kinase suppressor of ras 2)
- CYB561 (cytochrome b561)
- CNBP (CCHC-type zinc finger nucleic acid binding protein)
- LIPA (lipase A, lysosomal acid type)
- LPIN1 (lipin 1)
- PAFAH1B2 (platelet activating factor acetylhydrolase 1b catalytic subunit 2)
- DPP4 (dipeptidyl peptidase 4)
- MED10 (mediator complex subunit 10)
- SREBF1 (sterol regulatory element binding transcription factor 1)
- CDKN1A (cyclin dependent kinase inhibitor 1A)
- ARHGEF37 (Rho guanine nucleotide exchange factor 37)
- TACSTD2 (tumor associated calcium signal transducer 2)
- MYL6B (myosin light chain 6B)
- TMBIM6 (transmembrane BAX inhibitor motif containing 6)
- TWSG1 (twisted gastrulation BMP signaling modulator 1)
- FHIT (fragile histidine triad diadenosine triphosphatase)
- CKS2 (CDC28 protein kinase regulatory subunit 2)
- PCSK9 (proprotein convertase subtilisin/kexin type 9)
- PPP1R2B (PPP1R2 family member B)
- MEGF8 (multiple EGF like domains 8)
- COMMD8 (COMM domain containing 8)
- ZNF503 (zinc finger protein 503)
- KLHL25 (kelch like family member 25)
- EIF5A2 (eukaryotic translation initiation factor 5A2)
- TP73 (tumor protein p73)
- HMGCS1 (3-hydroxy-3-methylglutaryl-CoA synthase 1)
- MID1IP1 (MID1 interacting protein 1)
- KLHL23 (kelch like family member 23)
- KLHDC8B (kelch domain containing 8B)
- MCFD2 (multiple coagulation factor deficiency 2, ER cargo receptor complex subunit)
- NR1D1 (nuclear receptor subfamily 1 group D member 1)
- LGALS3 (galectin 3)
- DRC9 (dynein regulatory complex subunit 9)
- GSKIP (GSK3B interacting protein)
- OAF (out at first homolog)
- PLAUR (plasminogen activator, urokinase receptor)
- BAG3 (BAG cochaperone 3)
- SON (SON DNA and RNA binding protein)
- TRHDE (thyrotropin releasing hormone degrading enzyme)
- SGTB (small glutamine rich tetratricopeptide repeat co-chaperone beta)
- HMGN1 (high mobility group nucleosome binding domain 1)
- STX1A (syntaxin 1A)
- ZHX3 (zinc fingers and homeoboxes 3)
- CMPK1 (cytidine/uridine monophosphate kinase 1)
- ZNF511 (zinc finger protein 511)
- DDAH2 (DDAH family member 2, ADMA-independent)
- PIP (prolactin induced protein)
- NOMO1 (NODAL modulator 1)
- CUTA (cutA divalent cation tolerance homolog)
- BRWD3 (bromodomain and WD repeat domain containing 3)
- FRK (fyn related Src family tyrosine kinase)
- ABHD2 (abhydrolase domain containing 2, acylglycerol lipase)
- KDELR2 (KDEL endoplasmic reticulum protein retention receptor 2)
- UBQLN2 (ubiquilin 2)
- SERPINI1 (serpin family I member 1)
- CMC1 (C-X9-C motif containing 1)
- CHRD (chordin)
- MAN1A1 (mannosidase alpha class 1A member 1)
- CALU (calumenin)
- PLEKHG6 (pleckstrin homology and RhoGEF domain containing G6)
- BCL3 (BCL3 transcription coactivator)
- SCNN1A (sodium channel epithelial 1 subunit alpha)
- SAMTOR (S-adenosylmethionine sensor upstream of mTORC1)
- CCS (copper chaperone for superoxide dismutase)
- ZC3HAV1L (ZC3HAV1 like)
- IRF9 (interferon regulatory factor 9)
- ABCC9 (ATP binding cassette subfamily C member 9)
- HSH2D (hematopoietic SH2 domain containing)
- ZFP36 (ZFP36 zinc finger CCCH-type)
- COL14A1 (collagen type XIV alpha 1 chain)
- COL1A1 (collagen type I alpha 1 chain)
- ZFAT (zinc finger and AT-hook domain containing)
- ZNF430 (zinc finger protein 430)
- LAMTOR4 (late endosomal/lysosomal adaptor, MAPK and MTOR activator 4)
- MED8 (mediator complex subunit 8)
- HYKK (hydroxylysine kinase)
- IDI1 (isopentenyl-diphosphate delta isomerase 1)
- DNAJC5 (DnaJ heat shock protein family (Hsp40) member C5)
- LDLR (low density lipoprotein receptor)
- FDFT1 (farnesyl-diphosphate farnesyltransferase 1)
- ZNF77 (zinc finger protein 77)
- HSD17B10 (hydroxysteroid 17-beta dehydrogenase 10)
- GON7 (GON7 subunit of KEOPS complex)
- CERK (ceramide kinase)
- TMEM98 (transmembrane protein 98)
- LRPAP1 (LDL receptor related protein associated protein 1)
- GNB5 (G protein subunit beta 5)
- E2F8 (E2F transcription factor 8)
- DBI (diazepam binding inhibitor, acyl-CoA binding protein)
- SMIM26 (small integral membrane protein 26)
- AMOT (angiomotin)
- DUSP11 (dual specificity phosphatase 11)
- UGCG (UDP-glucose ceramide glucosyltransferase)
- FGFBP1 (fibroblast growth factor binding protein 1)
- POLR2I (RNA polymerase II subunit I)
- TOB1 (transducer of ERBB2, 1)
- FRRS1 (ferric chelate reductase 1)
- HSPG2 (heparan sulfate proteoglycan 2)
- TMSB10 (thymosin beta 10)
- ERICH5 (glutamate rich 5)
- MAFF (MAF bZIP transcription factor F)
- POLR2M (RNA polymerase II subunit M)
- REV3L (REV3 like, DNA directed polymerase zeta catalytic subunit)
- MCL1 (MCL1 apoptosis regulator, BCL2 family member)
- PFDN4 (prefoldin subunit 4)
- NAA38 (N-alpha-acetyltransferase 38, NatC auxiliary subunit)
- UBQLN1 (ubiquilin 1)
- RPL31 (ribosomal protein L31)
- ZBTB12 (zinc finger and BTB domain containing 12)
- COPRS (coordinator of PRMT5 and differentiation stimulator)
- JAG1 (jagged canonical Notch ligand 1)
- ADAM19 (ADAM metallopeptidase domain 19)
- VWA5B2 (von Willebrand factor A domain containing 5B2)
- PRELID3B (PRELI domain containing 3B)
- TAF10 (TATA-box binding protein associated factor 10)
- PUM2 (pumilio RNA binding family member 2)
- DPY30 (dpy-30 histone methyltransferase complex regulatory subunit)
- POLE4 (DNA polymerase epsilon 4, accessory subunit)
- HIF1A (hypoxia inducible factor 1 subunit alpha)
- H1-0 (H1.0 linker histone)
- SREBF2 (sterol regulatory element binding transcription factor 2)
- IL10RB (interleukin 10 receptor subunit beta)
- SNX15 (sorting nexin 15)
- IER2 (immediate early response 2)

Down-regulated or lower (149):
ADGRV1, ANK2, ANKLE1, ANKRD13D, ANKRD26, ARID5B, ATG10, ATP13A2, AXL, BAIAP2, BCAM, BCL2L12, BCLAF3, BFAR, BHMT, BICRAL, BRMS1, CALCOCO2, CAPN6, CCAR2, CCDC117, CD9, CENPK, CHAC1, CHURC1,
COMTD1, COQ2, CTDNEP1, CUX1, DALRD3, DESI2, DIPK1B, DKK1, DMD, DNAH1, DNM1L, DOP1A, DRC4, ENO1, F3, FAM234B, FAR1, FAT2, FBXL4, FBXW4, FGF2, FIZ1, FMNL3, FRS2, GPC1,
GPC4, GRAMD1A, H3C1, HPD, ICA1L, IFITM3, IGFN1, ING5, INTU, IQCJ-SCHIP1, ITGB3BP, KLHDC2, KLHL29, KMT2B, KMT5A, KRIT1, LMBR1, LRRC46, LTN1, LYSMD3, M1AP, MAF1, MARVELD3, MBOAT2, MCOLN1,
MLH3, MNT, MR1, MTFP1, MUC16, MYC, N4BP2L2, NEB, NF1, NMU, NOLC1, NPHP1, NR2F2, OTC, PAQR7, PIM3, PIP5K1C, PKMYT1, PLAU, PLSCR1, PML, POMP, PPP1R13B, PPTC7, PRPF40B,
PTPRB, RABEP2, RAD51D, RGN, RIPK4, RMI2, RNF145, SATB1, SAXO6, SBNO2, SELENOF, SEMA3C, SGSH, SH2B2, SLC25A17, SLC35F3, SLC37A4, SLC67A1, SLC7A1, SLC7A5, SLC7A6, SOX7, SP140L, SPIN4, STC2,
SYDE1, THAP9, TMEM260, TMEM97, TOMM40L, TOMM7, TPCN1, TRDMT1, TREX1, TTYH2, TYMS, UBE2E2, UBE2Q2, VAMP8, VDR, VMP1, WDR45B, YBX3, YIPF4, ZBTB47, ZC3H6, ZNF451, ZNF653, ZNF672

Set: Aprepitant
